Organism: Homo sapiens
Source: Enrichr library LINCS L1000 Chem Pert
Set type: genes differentially expressed after treatment with a drug or compound
Resource: https://clue.io/

Up-regulated or higher (33):
- TGFBR3 (transforming growth factor beta receptor 3)
- PDE1A (phosphodiesterase 1A)
- STX1A (syntaxin 1A)
- PTCH1 (patched 1)
- INSIG1 (insulin induced gene 1)
- PSAT1 (phosphoserine aminotransferase 1)
- NFIL3 (nuclear factor, interleukin 3 regulated)
- TSPAN7 (tetraspanin 7)
- CCNG2 (cyclin G2)
- NDRG1 (N-myc downstream regulated 1)
- KLF9 (KLF transcription factor 9)
- TPBG (trophoblast glycoprotein)
- TMEM100 (transmembrane protein 100)
- DUSP4 (dual specificity phosphatase 4)
- HERPUD1 (homocysteine inducible ER protein with ubiquitin like domain 1)
- TCIM (transcriptional and immune response regulator)
- DDIT4 (DNA damage inducible transcript 4)
- PRUNE2 (prune homolog 2 with BCH domain)
- PTPRN2 (protein tyrosine phosphatase receptor type N2)
- NR4A2 (nuclear receptor subfamily 4 group A member 2)
- EPHA3 (EPH receptor A3)
- PIK3C2B (phosphatidylinositol-4-phosphate 3-kinase catalytic subunit type 2 beta)
- VCAN (versican)
- CDKN1A (cyclin dependent kinase inhibitor 1A)
- AGTR1 (angiotensin II receptor type 1)
- GDF15 (growth differentiation factor 15)
- SST (somatostatin)
- TSC22D3 (TSC22 domain family member 3)
- GRIA2 (glutamate ionotropic receptor AMPA type subunit 2)
- ABCC4 (ATP binding cassette subfamily C member 4 (PEL blood group))
- SPON1 (spondin 1)
- HPGD (15-hydroxyprostaglandin dehydrogenase)
- GPM6B (glycoprotein M6B)

Down-regulated or lower (43):
- WASHC4 (WASH complex subunit 4)
- VSNL1 (visinin like 1)
- E2F2 (E2F transcription factor 2)
- CD24 (CD24 molecule)
- PLAC8 (placenta associated 8)
- PHACTR2 (phosphatase and actin regulator 2)
- PLAAT4 (phospholipase A and acyltransferase 4)
- IGL (immunoglobulin lambda locus)
- VTCN1 (V-set domain containing T cell activation inhibitor 1)
- NIT1 (nitrilase 1)
- SLC5A3 (solute carrier family 5 member 3)
- TSPAN8 (tetraspanin 8)
- SORBS2 (sorbin and SH3 domain containing 2)
- CDK5R1 (cyclin dependent kinase 5 regulatory subunit 1)
- CXCL13 (C-X-C motif chemokine ligand 13)
- PLAAT3 (phospholipase A and acyltransferase 3)
- IGKV1-5 (immunoglobulin kappa variable 1-5)
- AGT (angiotensinogen)
- LIPG (lipase G, endothelial type)
- ALDH2 (aldehyde dehydrogenase 2 family member)
- EREG (epiregulin)
- PEX11A (peroxisomal biogenesis factor 11 alpha)
- OLFM4 (olfactomedin 4)
- SOX9 (SRY-box transcription factor 9)
- ATP1B1 (ATPase Na+/K+ transporting subunit beta 1)
- UBE2E3 (ubiquitin conjugating enzyme E2 E3)
- HES1 (hes family bHLH transcription factor 1)
- KRT18 (keratin 18)
- IGHM (immunoglobulin heavy constant mu)
- MET (MET proto-oncogene, receptor tyrosine kinase)
- HOXA10 (homeobox A10)
- SNAP25 (synaptosome associated protein 25)
- COL10A1 (collagen type X alpha 1 chain)
- SLC5A6 (solute carrier family 5 member 6)
- FST (follistatin)
- KANK1 (KN motif and ankyrin repeat domains 1)
- MYC (MYC proto-oncogene, bHLH transcription factor)
- GADD45B (growth arrest and DNA damage inducible beta)
- KRT23 (keratin 23)
- MMP3 (matrix metallopeptidase 3)
- IL32 (interleukin 32)
- GBP1 (guanylate binding protein 1)
- OPN3 (opsin 3)

Set: LJP006 MDAMB231 3H-saracatinib-10
